CPC004 HA1E 24H-b581-10.0
Homo sapiens, Enrichr library LINCS L1000 Chem Pert

Set type: genes differentially expressed after treatment with a drug or compound
Resource: https://clue.io/

Up-regulated or higher (51):
- ACTL8 (actin like 8)
- ALDH1A3 (aldehyde dehydrogenase 1 family member A3)
- ARID4B (AT-rich interaction domain 4B)
- ATXN2L (ataxin 2 like)
- BEX4 (brain expressed X-linked 4)
- BLOC1S1 (biogenesis of lysosomal organelles complex 1 subunit 1)
- CDH3 (cadherin 3)
- CEP85 (centrosomal protein 85)
- CHAC1 (ChaC glutathione specific gamma-glutamylcyclotransferase 1)
- CNOT3 (CCR4-NOT transcription complex subunit 3)
- CNOT8 (CCR4-NOT transcription complex subunit 8)
- CSNK1G1 (casein kinase 1 gamma 1)
- DPT (dermatopontin)
- DYNLT3 (dynein light chain Tctex-type 3)
- EXT1 (exostosin glycosyltransferase 1)
- FUBP1 (far upstream element binding protein 1)
- GCLC (glutamate-cysteine ligase catalytic subunit)
- GYS1 (glycogen synthase 1)
- HESX1 (HESX homeobox 1)
- HNF4A (hepatocyte nuclear factor 4 alpha)
- HNRNPA3 (heterogeneous nuclear ribonucleoprotein A3)
- HNRNPL (heterogeneous nuclear ribonucleoprotein L)
- HTR3A (5-hydroxytryptamine receptor 3A)
- HUS1 (HUS1 checkpoint clamp component)
- IFI44L (interferon induced protein 44 like)
- INTS9 (integrator complex subunit 9)
- ITGA2B (integrin subunit alpha 2b)
- ITPR1 (inositol 1,4,5-trisphosphate receptor type 1)
- KCNH6 (potassium voltage-gated channel subfamily H member 6)
- KCNJ12 (potassium inwardly rectifying channel subfamily J member 12)
- KNL1 (kinetochore scaffold 1)
- KRT4 (keratin 4)
- NOLC1 (nucleolar and coiled-body phosphoprotein 1)
- NPAS2 (neuronal PAS domain protein 2)
- NR4A1 (nuclear receptor subfamily 4 group A member 1)
- NUBP2 (NUBP iron-sulfur cluster assembly factor 2, cytosolic)
- OSBPL7 (oxysterol binding protein like 7)
- PCLAF (PCNA clamp associated factor)
- PGAM1 (phosphoglycerate mutase 1)
- PPFIBP2 (PPFIB scaffold protein 2)
- PPP2R5A (protein phosphatase 2 regulatory subunit B'alpha)
- PPP2R5D (protein phosphatase 2 regulatory subunit B'delta)
- PRKCI (protein kinase C iota)
- PTMA (prothymosin alpha)
- RPS6KB1 (ribosomal protein S6 kinase B1)
- SIGLEC8 (sialic acid binding Ig like lectin 8)
- SPICE1 (spindle and centriole associated protein 1)
- SYNRG (synergin gamma)
- TNFRSF11B (TNF receptor superfamily member 11b)
- UBR7 (ubiquitin protein ligase E3 component n-recognin 7)
- WASHC3 (WASH complex subunit 3)

Down-regulated or lower (55):
- PODNL1 (podocan like 1)
- CHRNG (cholinergic receptor nicotinic gamma subunit)
- FAM120A (family with sequence similarity 120 member A)
- RALBP1 (ralA binding protein 1)
- DDX49 (DEAD-box helicase 49)
- TCFL5 (transcription factor like 5)
- CEP135 (centrosomal protein 135)
- MYDGF (myeloid derived growth factor)
- B4GALT7 (beta-1,4-galactosyltransferase 7)
- FZD1 (frizzled class receptor 1)
- AKAP13 (A-kinase anchoring protein 13)
- GJB5 (gap junction protein beta 5)
- CELA2B (chymotrypsin like elastase 2B)
- NFKBIE (NFKB inhibitor epsilon)
- ARMC9 (armadillo repeat containing 9)
- GULP1 (GULP PTB domain containing engulfment adaptor 1)
- HLA-DRA (major histocompatibility complex, class II, DR alpha)
- CDC27 (cell division cycle 27)
- RHEB (Ras homolog, mTORC1 binding)
- USP14 (ubiquitin specific peptidase 14)
- EPHA2 (EPH receptor A2)
- SCRN1 (secernin 1)
- PYCR1 (pyrroline-5-carboxylate reductase 1)
- CUL9 (cullin 9)
- NPR2 (natriuretic peptide receptor 2)
- ITGB4 (integrin subunit beta 4)
- ATOX1 (antioxidant 1 copper chaperone)
- ADRB3 (adrenoceptor beta 3)
- FASTKD1 (FASTK mitochondrial RNA regulator 1)
- DYRK1B (dual specificity tyrosine phosphorylation regulated kinase 1B)
- PLEKHJ1 (pleckstrin homology domain containing J1)
- GTF2E2 (general transcription factor IIE subunit 2)
- CUL5 (cullin 5)
- DHRS2 (dehydrogenase/reductase 2)
- BLK (BLK proto-oncogene, Src family tyrosine kinase)
- CDC42 (cell division cycle 42)
- BLZF1 (basic leucine zipper nuclear factor 1)
- ASMTL (acetylserotonin O-methyltransferase like)
- ASAP3 (ArfGAP with SH3 domain, ankyrin repeat and PH domain 3)
- BIRC3 (baculoviral IAP repeat containing 3)
- CHRNA3 (cholinergic receptor nicotinic alpha 3 subunit)
- APMAP (adipocyte plasma membrane associated protein)
- ATP5F1D (ATP synthase F1 subunit delta)
- HNRNPR (heterogeneous nuclear ribonucleoprotein R)
- PARP2 (poly(ADP-ribose) polymerase 2)
- FAIM (Fas apoptotic inhibitory molecule)
- CDC14B (cell division cycle 14B)
- GPX1 (glutathione peroxidase 1)
- C6orf62 (chromosome 6 open reading frame 62)
- CDX2 (caudal type homeobox 2)
- ENPP1 (ectonucleotide pyrophosphatase/phosphodiesterase 1)
- QTGAL (queuosine-tRNA galactosyltransferase)
- ATG3 (autophagy related 3)
- NCAPD2 (non-SMC condensin I complex subunit D2)
- AMOT (angiomotin)
